Organism: Homo sapiens
Source: Harmonizome dataset LINCS L1000 CMAP Chemical Perturbation Consensus Signatures
Set type: small molecule perturbation
Association: gene-small molecule associations by differential expression of gene following small molecule perturbation
Measurement: gene expression by L1000 assay

Increased expression (7):
RAB27A SNAP25 IGSF1 UBQLN2 BEX1 NSG2 IPO13

Decreased expression (11):
IFNAR1, CDC25B, FBXO21, TRAPPC6A, CHEK1, ATP1B4, PCDHA6, PUF60, CRK, DNAI7, CCDC170

Gene list: hexetidine
